Gene set: CRCGN017_MCF10A.WT.HP_24H:F16
Species: Homo sapiens
Database: Harmonizome dataset Carcinogenome Chemical Perturbation Carcinogenicity Signatures
Description: 1,2-dibromoethane 98.95 um perturbation at 24 h in MCF10A.WT.HP (Carcinogenome)
Set type: small molecule perturbation
Association: gene-small molecule perturbation associations by differential expression of gene following small molecule perturbation
Measurement: gene expression by L1000 assay

Increased expression (18):
- RRS1 (regulator of ribosome synthesis 1)
- ABCC5 (ATP binding cassette subfamily C member 5)
- SSBP2 (single stranded DNA binding protein 2)
- KCTD5 (potassium channel tetramerization domain containing 5)
- GRB10 (growth factor receptor bound protein 10)
- TCFL5 (transcription factor like 5)
- PLEKHJ1 (pleckstrin homology domain containing J1)
- LRFN4 (leucine rich repeat and fibronectin type III domain containing 4)
- CSTF2T (cleavage stimulation factor subunit 2 tau variant)
- REPIN1 (replication initiator 1)
- FIS1 (fission, mitochondrial 1)
- TAF15 (TATA-box binding protein associated factor 15)
- IMPDH2 (inosine monophosphate dehydrogenase 2)
- SLC39A7 (solute carrier family 39 member 7)
- GARRE1 (granule associated Rac and RHOG effector 1)
- DAZAP1 (DAZ associated protein 1)
- APH1A (aph-1A gamma-secretase subunit)
- B4GALT2 (beta-1,4-galactosyltransferase 2)

Decreased expression (51):
DNM1L, YARS2, TES, COG7, TXNDC9, HAT1, C2CD5, PCNA, SGK1, CRK, KRT14, RESF1, LYPLA1, CRNKL1, HS2ST1, CAPRIN2, MED21, CDS2, GLB1L, MKKS, DYNC2LI1, STK38L, ERGIC2, S100A8, NSFL1C,
KIF3B, PHKG1, CNNM4, CACNB4, INTS13, SLC35A1, SLC25A12, PPP4C, SLC9A1, DYSF, NDOR1, SUMO1, TM7SF3, KRT33B, ZNF268, CMAS, ZCCHC10, PYROXD1, PKP2, SLC4A1AP, IGFBP7, ARPIN-AP3S2, ZNF133, ZNF222, AP5S1,
MSI1
